Dendritic Food-Antigen Anaphylaxis Using GSE123127 1
Mus musculus, Enrichr library RNAseq Automatic GEO Signatures Mouse

Study: GSE123127
Set type: genes differentially expressed between conditions of a GEO RNA-seq study

Up-regulated or higher (250):
Caps2 Cmah Rora D930048N14Rik Otoa Igkv4-59 Erln Rccd1 Coq10b Cobl Gm43540 Plcxd2 Epha2 Stk17b Rasd1 Thbd Iglv3 Ctla4 Xbp1 Jun Neb GM21750 Or2m12 Gm21769 Gm20784
Fmn1 Gm42785 Icos Dyrk3 Slc27a3 Il2 Mdga2 Cxcl2 Fyb2 Il6 Rel Efnb2 Fosl2 Adra1a Gm37515 Lifr Samd11 Fos Bcl2 Mlxip Slc16a6 Snhg11 Dhtkd1 Krt83 Gm16523
Adrb2 Plcxd1 Gm4707 Rimbp2 Sap25 Gm20683 Cd300lf Gxylt2 Zc3h12a Gm17131 Nr4a1 Hbegf Zfp867 Kctd12 Jdp2 Eef1akmt3 Gm8818 Thap6 Gcnt2 Ccl3 Nfkbiz Mapk8 Gm42857 Il10 Slc25a53
Ndnf Prmt2ip Ca5b Gm12346 Il1r2 Thbs1 Serpinb9c Hdc Il23r Ighv7-2 Ramp3 Neurl3 Fosb Trem1 Gm15148 Txndc11 Ighj3 Tspyl2 Dnajb9 Sgms1 Rnf125 Klk1b14-ps Gsg1l Nr4a2 Per1
Kir3dl1 Zfp964 Sned1 Amn1 Gm17334 Grm8 Klrc2 Ighv1-67 Tubgcp5 Vps37b Abca5 Kdm5d RP24-560O24.2 Cebpb Ighv2-6-8 Prdm1 Abcb1a Bicd1 Gm10409 Adpgk Gprin3 Cd14 Irs2 Pde4b Ttn
Insyn2b Fan1 Slfn4 Gcnt7 Rps11-ps1 Zfp36 AC149090.1 Mcmdc2 Gm44715 Mmachc Apold1 Zfp36l2 Crem Gm44245 Cytip Fam229b Dusp4 Mpp3 Ighv9-3 Hs3st1 Trim25 Cxcl1 Adam11 Erlin1 Cysltr2
GM21962 Plaur Gm3052 Maff Rhob Gm18716 Pex11a 4930518I15Rik Ighv5-9 Gm45038 Spry1 H2bc8 Dmrta1 Klhl42 Ighv2-9-1 Tiparp Zbtb10 Il7r Sik1 Itgb3 Gpr65 Tulp2 Adarb2 Plk2 Slc49a4
Luc7l2 Tnfaip3 P2ry10 Gm42927 Rab27b Serinc3 Gm17132 Ssh2 Nopchap1 Prkca Zcchc18 Gm42715 Gem Zfp958 Gm15280 Gm42669 Zfc3h1 Tsc22d3 Zbtb16 Igkj5 Rad9b Slamf6 CR936839.1 Ighv1-66 Sec24a
Gpcpd1 Gadd45a Xylt1 Gm21378 GM10719 Nfil3 Mctp2 Igkv3-10 Cacna1e B3gnt7 Alkal1 Smad7 Tamalin Ccn4 Eya1 Catsperg2 Gm3020 Pdcd1 Gpr85 Bhlhe41 Stac2 Dusp1 Sspn Egr1 Gm10780
Gpr171 2410002F23Rik Bambi Ahnak Kcnq3 Snx29 Flrt3 Arid5a Zfp697 P2ry14 Trim11 Lgals4 Wasf3 Gm19366 Pisd-ps1 Zscan10 Mttp Ptpn22 Gramd2b Cxcr4 Ighv5-6 RP23-385G14.1 Gm3636 Gm11400 Arhgap24

Down-regulated or lower (250):
Tgfbi, Fgd1, Tspan4, Snta1, Fcna, Dbndd2, Gm10443, Lpl, C1qb, Col4a2, Rin2, Egfl7, Idh2, Tspan7, Fndc7, Zfp978, Asb2, Cd5l, Rpl30-ps9, Oas1g, Hexb, Phf23, B230217C12Rik, Ctsd, Mvd,
Prkar1b, Sall2, C1qc, Tmem51, Cndp2, Vtn, Pgam1-ps2, Pdlim3, Rab3il1, Slamf8, Pald1, Rtl8b, Ifi211, Efhd2, Selenbp1, Ramp2, Tmem119, Cenpo, Pparg, Tslp, Pwwp2b, Cd209g, C1qa, Arl11, Anxa5,
Ifi44, Timd4, Hmox1, Hk2, Inka1, Gm6505, Tnfaip8l1, Hyal2, Lrrc25, Abi3, Ffar4, Lfng, Tmem86a, Cbr3, Clec4n, Ifit2, Slc7a8, Syngr1, Amz1, Casp6, Apoe, Rab39a, Mtnap1, Erf, Lrg1,
Jup, Zfp710, Otof, Tie1, Serpina1a, Spats2l, Pdlim2, Ccl21a, Serping1, Plvap, Plin2, Adcy4, Dhrs1, Mvb12b, Limd2, Olfml3, Gpd1, Gmpr, Fam149a, Ltbp4, Stat5a, Rtp4, Igfbp3, Hspa1a, Bace2,
Enpp2, Olfm1, Irf2bp1, Lyz2, Otulinl, Msantd3, Tnfrsf1a, Cxcl9, Engase, Clec14a, F2rl3, Aif1, Gpnmb, Igsf10, Cabin1, Ubd, Rab32, Sh3bp2, Trim47, Gamt, Zbtb7b, Tubb5, Apoc1, Kcnk13, Galnt3,
Cyp1a1, Prom2, Ctsf, Tspan10, Btbd2, Cav1, Dysf, D030025P21Rik, Eif4h, AI467606, Tcp11l1, Emcn, Glycam1, Snap47, Cx3cr1, Bcas1, Opa3, Cmpk2, Ticam1, Gm14303, Ifi202b, Gas6, Rgs5, Nup62, Dhx58,
Adhfe1, Cacng3, Fkbp10, Fut7, Itpripl2, Dab2, Naaa, Ifi44l, Ear2, Gm19680, Mapk7, Mblac1, Ifit3, Ccdc149, Cracr2b, Id3, Slc6a8, Map3k11, P3h4, Pea15a, RP23-121M22.6, Snx22, Klf15, Wdsub1, Hck,
Treml4, Dpep2, Sorbs3, Spef1, Gm13597, Ckb, Thap11, Hal, Tor3a, 2310011J03Rik, Trim16, Pgcka1, Serpina1b, Ifi205, Sertad3, Tifab, Tinagl1, Plekho2, Nherf1, Dmrtb1, Rara, Agfg2, Npl, Axl, Camk1,
Meox1, Slfn5, Procr, Nr1h3, Cbr2, S2bpcox16, Sh2d3c, Tnfaip8l2, Prph, Ifit3b, 9930012K11Rik, Bcl2l1, Hdhd2, Batf2, Ptpn11, Cxcl12, Impdh1, Eif2b2, Acvrl1, Sox18, Fcgr1, Ralb, Rgr, Ms4a7, Bcl6,
Prxl2b, Rgs10, Pla2g2d, P2ry6, Itgb5, Mob3a, Xcr1, Tle6, Col3a1, Fcgr3, BC035044, Aldh7a1, Tgm1, Trbj2-7, Spic, Tns4, Mmp15, Cdc42ep4, Ccl8, Mmrn2, Sox9, Wdr86, Ecscr, Kctd14, Deptor
